Set: Discloses Events Related Sh-Sy5Y GSE77383 1
Species: Homo sapiens
Database: Enrichr library RNAseq Automatic GEO Signatures Human
Study: GSE77383
Set type: genes differentially expressed between conditions of a GEO RNA-seq study

Up-regulated or higher (249):
ABCC9, ACBD5, ADAMTS2, ADD3, ADGRE5, AHNAK, AHSA2P, AIFM2, ALDH1A3, ALDH3B1, ANXA2, ANXA6, APCDD1L, APOE, ARHGAP29, ARHGAP36, ARHGAP42, ARHGDIB, ARHGEF3, ASB9, ASCL1, ATP2B4, ATXN1, BAALC, BCHE,
BNC2, C1orf115, C1QL4, CACNA1D, CALCRL, CD9, CELSR1, CHRM2, CHST7, CLIC4, CNN2, COL1A1, COL26A1, COL3A1, COL5A1, COL6A2, CORO2A, COX6B2, CPNE8, CRABP1, CRABP2, CRYM, CSRP2, CTNNA1, CYP4V2,
CYP51A1, DCN, DDX60L, DHCR7, DISC1, DLL3, DNAJC3, DOCK5, DUX4L9, ECEL1, EHBP1L1, EMILIN2, EPAS1, EPHB4, ESPNL, ETS1, EVC2, F3, FADS2, FAM111A, FAT1, FER1L4, FGFR1, FHDC1, FLNB,
FN1, FNBP1, FNDC11, FOXC1, FOXI3, FREM1, FRMD4B, FXYD6, FZD7, GABBR1, GAL3ST4, GALNT16, GALNT6, GCA, GFPT2, GJC2, GLIPR2, GNAS, GPC6, GPR37, GRIN2D, GSDMB, GSN, GYG2, HEBP2,
HGF, HIC1, HIF1A, HMGCS1, HOXD10, HSPA5, IFT70B, IGF2BP2, IGSF1, INSIG1, ITGA6, ITPR3, JUP, KCND1, KIAA1217, LAMC1, LDLR, LEPR, LMNTD2, LPAR2, LPP, LRBA, LRRC17, LUM, MAB21L2,
MAGEA10, MAGEA5P, MAGT1, MEIS1, MFAP4, MMP15, MOSPD2, MRC2, MROH7, MSMO1, MTUS1, MVD, MXRA8, MYADM, NBEA, NCAM2, NDNF, NELL1, NELL2, NFE2L2, NFIA, NHS, NLGN1, NOTCH3, NPEPL1,
NR2F1, NR3C1, NTRK2, NYNRIN, OGA, OSBPL5, PAPPA2, PATJ, PCDHGB7, PDE10A, PDE3A, PDE5A, PDZRN3, PIR, PLCL1, PLEKHH2, PLPPR3, PMEL, PPM1N, PPP4R1L, PRICKLE4, PRKN, PRPH, PTGDS, PTGIR,
PTPN14, PTPRB, PTPRD, PYGL, QKI, RAB26, RAB3B, RBPMS, RGMB, RHOBTB1, RHOU, RIT1, RP11-278L15.6, RRAS, RUNX1T1, RYR2, S100A10, S100A11, SAMD9, SAMD9L, SCD5, SELENOW, SEMA3A, SEMA3F, SEMA4G,
SESN3, SFRP1, SIK2, SLC16A3, SLC25A30, SLC44A3, SLC44A3-AS1, SLC6A5, SP110, SPOCK1, SREBF2, SSC4D, STK32A, STK33, STOM, STON1, SYNDIG1, SYT17, TAC3, TAMALIN, TCF7L1, TGFB3, TM4SF4, TMEM150C, TMEM63A,
TMSB4X, TNFRSF1A, TNFRSF21, TOR4A, TP53INP2, TPM2, TPPP3, TRIL, TRIM21, TRIM5, TRPM4, TTYH2, TUBB7P, TXNIP, UGT3A2, VASH1, WIPI1, YJEFN3, ZBTB20, ZBTB46, ZCCHC24, ZNF185, ZNF467, ZSCAN18

Down-regulated or lower (250):
ABCG1, ABR, ACP1, ACTL6B, ADAM12, ADAM22, ADCY3, ADGRB1, ADI1, AEN, AK4, ANK1, ANO9, APBA1, ARC, ASIC4, ASTN1, ATAD3A, ATP1B1, ATP2B2, B3GAT1, BACH2, BAHCC1, BCKDHA, BID,
BIRC3, BMAL1, BZW2, C21orf58, CABLES1, CACNG2, CAD, CADM2, CALB1, CCL7, CCND1, CCP110, CDCA3, CDH4, CDKN2C, CELF2, CELF4, CENPM, CENPO, CH507-9B2.1, CHTF18, CLMP, CNRIP1, COQ8A, CPLX2,
CRAMP1, CRTAC1, CXCL10, CXCL8, CXCR4, DEAF1, DGKK, DKK1, DPH2, DTYMK, DUS1L, DUSP26, DUSP4, ECSIT, EIPR1, ELAVL2, ELMO1, EXOC3L4, EXOSC5, FAM167A, FANCG, FBXO5, FCHSD2, FIBIN, FOXD1,
FSTL5, GABRB3, GALNT14, GATA5, GDAP1L1, GDF7, GEM, GLB1L2, GLB1L3, GOLGA7B, GPATCH11, GRAMD1B, GRID1, GRIN1, GTF3C2, H2AX, HAUS8, HDGF, HEATR5B, HIRIP3, HMGB2, HMX1, HSD11B1, ICOSLG, ID2,
IDH3A, IL1B, IPO4, IRF6, ISOC1, ITGA9, JUNB, KCNA3, KCNC1, KCNH2, KCNK3, KCNT1, KIF24, KIF3C, KITLG, KLF15, KLF6, KLHL17, KRTAP5-2, LEF1, LHFPL4, LIG1, LINGO4, LMO1, LPCAT2,
LRPPRC, LRRC4, LRRC74BNL, LRRTM2, LTF, MACROH2A2, MAN2A2, MARCHF11, MARCHF4, MAZ, MID1, MIGA2, MMP1, MMP24, MTSS1, MXD3, MYBBP1A, MYC, MYT1L, NABP2, NAPB, NCAPD2, NCOA1, NECAB2, NEFH,
NLGN4X, NOC2L, NOL10, NPHP4, NR1D2, NRCAM, NSG2, NUDT10, OPRM1, PARP6, PCDHGC4, PCNA, PCNT, PDXP, PEAR1, PER3, PHACTR1, PHF19, PHF21B, PHYHIPL, PLCXD3, PLPPR4, PLXNA4, POU4F2, PPM1G,
PPM1L, PPP2R2C, PPP6R1, PREB, PRG2, PRIMA1, PRR16, PSRC1, PTPN4, RANGAP1, RAP1GAP2, RAPGEF5, RCC2, RCCD1, RECQL4, RIMS1, RORB, RP11-586D19.1, RPH3A, RPS6KL1, RPUSD1, RRP12, RTEL1-TNFRSF6B, S100A4, SAP30,
SARM1, SCG3, SDC1, SEPHS1, SEZ6L, SFMBT2, SH3YL1, SIX3, SLC10A4, SLC2A1, SLC4A1AP, SLC5A6, SLC6A11, SLC6A6, SLC7A14, SLCO2B1, SMAD7, SMAD9, SPAG5, SPATA31H1, SPTSSB, SSBP3, STEAP3, SV2C, SVOP,
TBX3, TEDC1, TEN1, THOC3, THOC6, TMEM178B, TNF, TNFRSF4, TNN, TRAF1, TRIM63, TRIM67, TRMT1, TRMT61B, TROAP, TUNAR, UBALD2, UBE3B, UBXN11, UNC5A, UNC5B, UNC80, WSCD2, ZFPM1, ZMYND19
